Gene set: CPC006 HT29 6H-tg101348-11.1
Species: Homo sapiens
Database: Enrichr library LINCS L1000 Chem Pert
Set type: genes differentially expressed after treatment with a drug or compound
Resource: https://clue.io/

Up-regulated or higher (137):
- ABI2 (abl interactor 2)
- ACAT2 (acetyl-CoA acetyltransferase 2)
- ACTB (actin beta)
- ACTL8 (actin like 8)
- AICDA (activation induced cytidine deaminase)
- ALAS1 (5'-aminolevulinate synthase 1)
- ALG12 (ALG12 alpha-1,6-mannosyltransferase)
- APBB2 (amyloid beta precursor protein binding family B member 2)
- APOA1 (apolipoprotein A1)
- APOBEC3A (apolipoprotein B mRNA editing enzyme catalytic subunit 3A)
- APOC4 (apolipoprotein C4)
- APOD (apolipoprotein D)
- APOE (apolipoprotein E)
- APPBP2 (amyloid beta precursor protein binding protein 2)
- APRT (adenine phosphoribosyltransferase)
- ARHGEF5 (Rho guanine nucleotide exchange factor 5)
- ARID1A (AT-rich interaction domain 1A)
- ASGR2 (asialoglycoprotein receptor 2)
- ASH1L (ASH1 like histone lysine methyltransferase)
- ATN1 (atrophin 1)
- ATP6V0A2 (ATPase H+ transporting V0 subunit a2)
- ATP9B (ATPase phospholipid transporting 9B)
- AURKA (aurora kinase A)
- AURKB (aurora kinase B)
- B9D2 (B9 domain containing 2)
- BAX (BCL2 associated X, apoptosis regulator)
- BCL6 (BCL6 transcription repressor)
- BCL7C (BAF chromatin remodeling complex subunit BCL7C)
- BIRC2 (baculoviral IAP repeat containing 2)
- BNIP3 (BCL2 interacting protein 3)
- BRCA2 (BRCA2 DNA repair associated)
- BTD (biotinidase)
- C11orf71 (chromosome 11 open reading frame 71)
- C1orf116 (chromosome 1 open reading frame 116)
- C2CD2L (C2CD2 like)
- C5 (complement C5)
- CACNA1D (calcium voltage-gated channel subunit alpha1 D)
- CALD1 (caldesmon 1)
- CAMKK2 (calcium/calmodulin dependent protein kinase kinase 2)
- CAPN10 (calpain 10)
- CAPN9 (calpain 9)
- CCKBR (cholecystokinin B receptor)
- CCND2 (cyclin D2)
- CCT6A (chaperonin containing TCP1 subunit 6A)
- CDC14A (cell division cycle 14A)
- CFLAR (CASP8 and FADD like apoptosis regulator)
- CHMP1B (charged multivesicular body protein 1B)
- CILP (cartilage intermediate layer protein)
- CLCC1 (chloride channel CLIC like 1)
- CLEC4A (C-type lectin domain family 4 member A)
- CNOT8 (CCR4-NOT transcription complex subunit 8)
- COX7C (cytochrome c oxidase subunit 7C)
- CS (citrate synthase)
- CSNK1G1 (casein kinase 1 gamma 1)
- CYP2C9 (cytochrome P450 family 2 subfamily C member 9)
- DDB2 (damage specific DNA binding protein 2)
- DHRS12 (dehydrogenase/reductase 12)
- DKFZP434A062 (uncharacterized LOC26102)
- DNAJC6 (DnaJ heat shock protein family (Hsp40) member C6)
- DRD1 (dopamine receptor D1)
- DYRK2 (dual specificity tyrosine phosphorylation regulated kinase 2)
- EBP (EBP cholestenol delta-isomerase)
- EI24 (EI24 autophagy associated transmembrane protein)
- EIF2D (eukaryotic translation initiation factor 2D)
- EPOR (erythropoietin receptor)
- ERN1 (endoplasmic reticulum to nucleus signaling 1)
- ETV2 (ETS variant transcription factor 2)
- FAH (fumarylacetoacetate hydrolase)
- FAM182B (family with sequence similarity 182 member B)
- FBXL12 (F-box and leucine rich repeat protein 12)
- FHOD3 (formin homology 2 domain containing 3)
- FOSL2 (FOS like 2, AP-1 transcription factor subunit)
- FOXC2 (forkhead box C2)
- GET3 (guided entry of tail-anchored proteins factor 3, ATPase)
- GHR (growth hormone receptor)
- GNAI3 (G protein subunit alpha i3)
- GNL3L (G protein nucleolar 3 like)
- GOLGA1 (golgin A1)
- GTF2H3 (general transcription factor IIH subunit 3)
- HAB1
- HIGD1B (HIG1 hypoxia inducible domain family member 1B)
- HK1 (hexokinase 1)
- HMOX2 (heme oxygenase 2)
- HNRNPA3 (heterogeneous nuclear ribonucleoprotein A3)
- HSD17B12 (hydroxysteroid 17-beta dehydrogenase 12)
- HSPA1L (heat shock protein family A (Hsp70) member 1 like)
- HUS1 (HUS1 checkpoint clamp component)
- IER3IP1 (immediate early response 3 interacting protein 1)
- IFNGR1 (interferon gamma receptor 1)
- INKA2 (inka box actin regulator 2)
- ITIH4 (inter-alpha-trypsin inhibitor heavy chain 4)
- ITPR1 (inositol 1,4,5-trisphosphate receptor type 1)
- JUN (Jun proto-oncogene, AP-1 transcription factor subunit)
- KCNK1 (potassium two pore domain channel subfamily K member 1)
- KIF15 (kinesin family member 15)
- KIR3DL1 (killer cell immunoglobulin like receptor, three Ig domains and long cytoplasmic tail 1)
- LAMP2 (lysosome associated membrane protein 2)
- MAP2K2 (mitogen-activated protein kinase kinase 2)
- MAP3K4 (mitogen-activated protein kinase kinase kinase 4)
- MPIG6B (megakaryocyte and platelet inhibitory receptor G6b)
- MTF2 (metal response element binding transcription factor 2)
- NBR1 (NBR1 autophagy cargo receptor)
- NCR3 (natural cytotoxicity triggering receptor 3)
- NEU2 (neuraminidase 2)
- NFIB (nuclear factor I B)
- NIBAN1 (niban apoptosis regulator 1)
- NOTCH1 (notch receptor 1)
- NR0B1 (nuclear receptor subfamily 0 group B member 1)
- NR0B2 (nuclear receptor subfamily 0 group B member 2)
- ODR4 (odr-4 GPCR localization factor homolog)
- OXCT1 (3-oxoacid CoA-transferase 1)
- OXSR1 (oxidative stress responsive kinase 1)
- P4HA2 (prolyl 4-hydroxylase subunit alpha 2)
- P4HTM (prolyl 4-hydroxylase, transmembrane)
- PAGR1 (PAXIP1 associated glutamate rich protein 1)
- PHGDH (phosphoglycerate dehydrogenase)
- PPFIBP2 (PPFIB scaffold protein 2)
- PPIA (peptidylprolyl isomerase A)
- PRKCQ (protein kinase C theta)
- PTGDR (prostaglandin D2 receptor)
- PTMA (prothymosin alpha)
- RSU1 (Ras suppressor protein 1)
- RTCB (RNA 2',3'-cyclic phosphate and 5'-OH ligase)
- SGCB (sarcoglycan beta)
- SKP1 (S-phase kinase associated protein 1)
- SORBS3 (sorbin and SH3 domain containing 3)
- SZRD1 (SUZ RNA binding domain containing 1)
- TAF1A (TATA-box binding protein associated factor, RNA polymerase I subunit A)
- TAF9B (TATA-box binding protein associated factor 9b)
- TEDC2 (tubulin epsilon and delta complex 2)
- THAP1 (THAP domain containing 1)
- TLCD3A (TLC domain containing 3A)
- TRAPPC11 (trafficking protein particle complex subunit 11)
- TWF2 (twinfilin actin binding protein 2)
- USP1 (ubiquitin specific peptidase 1)
- VWA7 (von Willebrand factor A domain containing 7)
- WASHC3 (WASH complex subunit 3)

Down-regulated or lower (123):
AASDHPPT, ABHD2, ACOT7, ACTL7A, ACTR2, AGFG1, AGFG2, AIF1, AIP, AK2, AKR1B1, AKT3, ALDH3A2, ALX3, ANXA11, AOX1, AP3S2, APEH, APOBEC3G, ARF1, ARHGAP25, ARHGEF10, ARID4B, ARPC2, ASB4,
ASMT, ASPN, ATP2C1, ATP6V1D, AURKA, B3GALT1, BAHCC1, BBIP1, BCL6, BCR, BFAR, BLZF1, BMP7, CALM1, CASP3, CCDC15, CCL5, CCNH, CD6, CDC42EP2, CEP57, CHN2, CISD1, CLIC3, CLN5,
CNDP2, CNPY2, COPB2, CRB1, DDIT4, DICER1, DMAC2L, DPF2, DPP6, DRC4, DSCC1, DTNA, EHMT1, EIF2B1, EML3, EPHB3, EPS8, EXOSC4, FAM13A, FAM149B1, FAM153A, FBXO11, FGA, FTCD, FXYD7,
GABRE, GABRR2, GAD1, GAR1, GATA1, GATA3, GFPT1, GNA11, GPR161, HAVCR1, HINT1, HNRNPAB, HSD17B11, HTATSF1, IFNA2, IL16, IPO7, JADE2, JMJD6, KCNQ3, KLHL21, LPGAT1, MACF1, MISP, MTCL1,
NALF1, NOS3, NPR2, NPRL2, NRAS, NRIP3, NUSAP1, PCM1, POP4, PRR15L, PSMD10, PTK2B, PTPRK, RFX5, RGS10, SERPINE1, SH3BP5, SMNDC1, TCERG1, TIAM1, TRAPPC6A, USP14, ZNF768
